# LJP006 MDAMB231 24H-radicicol-3.33

Organism: Homo sapiens
Source: Enrichr library LINCS L1000 Chem Pert
Set type: genes differentially expressed after treatment with a drug or compound
Resource: https://clue.io/

Up-regulated or higher (72):
ABCC4, ABHD4, ADGRG2, AHSA1, AKR1C1, ASS1, AURKA, C1QB, C1S, CBLB, CHORDC1, CKS2, COL5A1, CRABP1, CRISPLD2, CXCL5, CYP51A1, DAZAP2, DDIT4, DHCR24, DHCR7, DHRS7, DLGAP5, DLK1, DNAJB1,
EPHX1, FADS1, FTH1, FXR1, GAB2, GPC1, HMGCR, HMGCS1, HNRNPH1, HSPA2, HSPA8, HSPB1, HSPD1, HSPH1, IGKV4-1, JMJD6, KDELR1, KDELR3, KDM3A, KIF14, KIF2C, KPNA2, LBH, MAGED1, MSMO1,
OSBPL9, P4HA2, PFN2, PI3, PIR, QPRT, SELENBP1, SERPINH1, SLC35D1, SLIT2, SLPI, SPON2, SQLE, SV2C, TAC1, TLK2, TSPAN13, UFM1, WFS1, WSB1, WT1, ZNF91

Down-regulated or lower (82):
- LGALS1 (galectin 1)
- WWTR1 (WW domain containing transcription regulator 1)
- NRP1 (neuropilin 1)
- GPM6A (glycoprotein M6A)
- NELL2 (neural EGFL like 2)
- AKAP12 (A-kinase anchoring protein 12)
- PCNA (proliferating cell nuclear antigen)
- SPRY2 (sprouty RTK signaling antagonist 2)
- FOSL1 (FOS like 1, AP-1 transcription factor subunit)
- SERPINE2 (serpin family E member 2)
- EMP1 (epithelial membrane protein 1)
- TNFRSF12A (TNF receptor superfamily member 12A)
- PLAT (plasminogen activator, tissue type)
- GATM (glycine amidinotransferase)
- PLAU (plasminogen activator, urokinase)
- SMYD2 (SET and MYND domain containing 2)
- TACSTD2 (tumor associated calcium signal transducer 2)
- SERPINB1 (serpin family B member 1)
- GRIA2 (glutamate ionotropic receptor AMPA type subunit 2)
- PRSS3 (serine protease 3)
- PHLDA1 (pleckstrin homology like domain family A member 1)
- ARHGAP29 (Rho GTPase activating protein 29)
- MCM6 (minichromosome maintenance complex component 6)
- OLFM4 (olfactomedin 4)
- SLC20A1 (solute carrier family 20 member 1)
- VIM (vimentin)
- DDB2 (damage specific DNA binding protein 2)
- SERPINE1 (serpin family E member 1)
- MET (MET proto-oncogene, receptor tyrosine kinase)
- DTL (denticleless E3 ubiquitin protein ligase adapter)
- ALDH1A3 (aldehyde dehydrogenase 1 family member A3)
- CD302 (CD302 molecule)
- DUSP4 (dual specificity phosphatase 4)
- EREG (epiregulin)
- STX1A (syntaxin 1A)
- ZBTB18 (zinc finger and BTB domain containing 18)
- AREG (amphiregulin)
- ADRB2 (adrenoceptor beta 2)
- DHFR (dihydrofolate reductase)
- MTHFD1 (methylenetetrahydrofolate dehydrogenase, cyclohydrolase and formyltetrahydrofolate synthetase 1)
- HMGA1 (high mobility group AT-hook 1)
- KLF4 (KLF transcription factor 4)
- MICAL2 (microtubule associated monooxygenase, calponin and LIM domain containing 2)
- MCM7 (minichromosome maintenance complex component 7)
- TM4SF1 (transmembrane 4 L six family member 1)
- SRPX (sushi repeat containing protein X-linked)
- ELK3 (ETS transcription factor ELK3)
- ARL4C (ARF like GTPase 4C)
- GNAS (GNAS complex locus)
- MALL (mal, T cell differentiation protein like)
- RASA1 (RAS p21 protein activator 1)
- MPZL2 (myelin protein zero like 2)
- PCOLCE2 (procollagen C-endopeptidase enhancer 2)
- SOX9 (SRY-box transcription factor 9)
- RNF128 (ring finger protein 128)
- MYBL1 (MYB proto-oncogene like 1)
- PTPN12 (protein tyrosine phosphatase non-receptor type 12)
- HNMT (histamine N-methyltransferase)
- ESR1 (estrogen receptor 1)
- DUSP6 (dual specificity phosphatase 6)
- CD58 (CD58 molecule)
- PHLDA2 (pleckstrin homology like domain family A member 2)
- IER3 (immediate early response 3)
- PCLO (piccolo presynaptic cytomatrix protein)
- MCM4 (minichromosome maintenance complex component 4)
- VEGFC (vascular endothelial growth factor C)
- EPS8 (EGFR pathway substrate 8, signaling adaptor)
- DUSP5 (dual specificity phosphatase 5)
- NRN1 (neuritin 1)
- ITGA6 (integrin subunit alpha 6)
- MTSS1 (MTSS I-BAR domain containing 1)
- MTMR11 (myotubularin related protein 11)
- MCM3 (minichromosome maintenance complex component 3)
- TSPAN5 (tetraspanin 5)
- DNAJA3 (DnaJ heat shock protein family (Hsp40) member A3)
- HBEGF (heparin binding EGF like growth factor)
- TIPARP (TCDD inducible poly(ADP-ribose) polymerase)
- PPP3CA (protein phosphatase 3 catalytic subunit alpha)
- QPCT (glutaminyl-peptide cyclotransferase)
- PLAUR (plasminogen activator, urokinase receptor)
- PDGFC (platelet derived growth factor C)
- PNP (purine nucleoside phosphorylase)
